Cell-essential genes in OCI-AML-3
Homo sapiens, BioGRID ORCS

Cells: OCI-AML-3 (Acute Myeloid Leukemia Cell Line)
Setup: Timecourse, 10 Doublings
Phenotype: cell proliferation
Library: CRISPRn phosphatase domain library (Vakoc, 2022) (CRISPRn, knockout, Cas9)
Format: Pool, negative selection
Genes scored: 217
Analysis: Log2 Fold Change (L2FC)
Hit criterion: Score.1 (Log2FC) < -1.25
Study: Polyanskaya SA (2022), PMID 35021089

Hits (16):
- PPP2CA (protein phosphatase 2 catalytic subunit alpha): Log2FC -5.99
- SACM1L (SAC1 like phosphatidylinositide phosphatase): Log2FC -4.56
- PTPN7 (protein tyrosine phosphatase non-receptor type 7): Log2FC -4.51
- SSU72 (SSU72 homolog, RNA polymerase II CTD phosphatase): Log2FC -4.17
- PPP4C (protein phosphatase 4 catalytic subunit): Log2FC -3.17
- TIMM50 (translocase of inner mitochondrial membrane 50): Log2FC -3.16
- PPP1CB (protein phosphatase 1 catalytic subunit beta): Log2FC -2.9
- RNGTT (RNA guanylyltransferase and 5'-phosphatase): Log2FC -2.89
- PPP1CC (protein phosphatase 1 catalytic subunit gamma): Log2FC -2.88
- PPM1D (protein phosphatase, Mg2+/Mn2+ dependent 1D): Log2FC -2.8
- PMM2 (phosphomannomutase 2): Log2FC -2.24
- PNKP (polynucleotide kinase 3'-phosphatase): Log2FC -2.21
- CTDP1 (CTD phosphatase 1): Log2FC -1.99
- PPP1CA (protein phosphatase 1 catalytic subunit alpha): Log2FC -1.51
- PTPN23 (protein tyrosine phosphatase non-receptor type 23): Log2FC -1.43
- CTDSPL2 (CTD small phosphatase like 2): Log2FC -1.4
